Organism: Homo sapiens
Source: Harmonizome dataset LINCS L1000 CMAP CRISPR Knockout Consensus Signatures
Set type: gene perturbation
Association: gene-gene associations by differential expression of gene A following perturbation of gene B
Measurement: gene expression by L1000 assay

Increased expression (250):
PCNA, FHL1, GOLGA8A, MBOAT7, TYMS, SLC38A1, PCLAF, MYBPC1, HPGD, PCP4, POSTN, RTN2, HSPA1A, BMP2, SRC, XIC, PBX1, ABAT, ANKRD11, ATP1A2, TCF4, AGPAT5, PHACTR2, NOVA1, HOPX,
KANK1, ABHD3, SETBP1, RUFY3, PDLIM5, DES, PLN, PTPRE, RFC5, SFRP1, PLCB1, SLC26A2, CHGB, ACTC1, GNA11, ADCY1, GABBR1, OXTR, HHEX, PCDH9, CTSZ, SORBS1, MAOA, MEIS1, HEPH,
SLC26A3, MATN2, ENTREP1, FILIP1L, MT1M, MED13, ZWINT, ZFPM2, SLC2A5, DGKD, GRIA2, LRRC2, SNHG14, PLA2G2A, LMO3, RGS5, PSD3, PXDN, AMIGO2, LRRFIP1, SYNM, MYL2, FUBP1, MFAP5, PTGER3,
TENM1, CD200, ADGRL3, GNAS, DPP6, MT1G, CYTL1, COL4A5, RAPGEF4, CTSG, LMO2, HNRNPA3, PRNP, H2AX, DCHS1, THSD7A, SLC25A24, BTBD3, ACTG2, PYGM, EIF5B, SLN, VPS13A, TNNT1, APOD,
CCN2, REV3L, CDH2, MSRA, DDX21, CD9, ARMCX3, IGSF1, NIT1, LGALS4, SNX1, THBS4, MT1E, PRG2, PAXBP1, KLHL41, TUBA4A, ITPRID2, PPP2R5E, NUSAP1, BEX1, CHD9, PLCXD1, HIBCH, KRT20,
NBEA, MT1F, ZBTB16, HS2ST1, MAP7, CSRP1, NFAT5, DTNA, SAMD4A, CDH17, APOLD1, ATP1B3, IDH3B, FN1, CDC20, SPEN, UGDH, ZNF43, SEMA6A, GPRASP1, ZNF91, LRP4, CELF2, PDLIM3, MPDZ,
CKM, NEAT1, ATRX, FABP1, MCM6, KLHL9, HSPB7, MYH11, SCRG1, SCN3A, ASTN1, MTF2, ZNF532, DLD, PDE8B, CAB39, LRP12, MEF2C, CDA, NCAM1, C1orf21, TRPM4, PRSS3, CA3, APC,
SERPINB2, NPTX1, ATP2A2, SMTN, CNTN1, DSP, CACNB2, NFASC, SOX11, KCNJ16, BSG, HMGCS1, ADCY2, TRIB3, TENT4A, MEN1, OGT, RNPS1, MTCL1, TLE4, MYO5C, RERE, TSPYL5, MYL1, PDGFD,
TOP2B, VCL, DAAM1, MN1, NT5E, KIF5B, TSPYL4, TPM2, PANK3, RFTN1, ADGRL2, ABCB1, KCTD5, KLK5, CLC, WEE1, THOC2, MOB4, SERPINB8, LGR4, SLC24A3, GNG12, SCD5, LONP2, MT1H,
PIK3C2A, ACADM, ARFGEF2, HEBP2, PLOD2, SPRY1, FSTL1, PHLPP1, TPM3, NFIB, TIMP1, CLIP1, KTN1, UFL1, SLCO4A1, GINS2, MEG3, C2orf68, CLIP3, C2CD5, DPP8, NEFM, AKAP7, FZD6, ESF1

Decreased expression (250):
LCN2 IGFBP2 CSTA COPS7A TNFSF10 MAL BIRC3 PTGES IL7R WFDC2 TCN1 SERPINA1 EPHX1 CLEC7A CEACAM6 TRIB2 CXCL8 PDZK1IP1 CCL5 ADD3 TMT1A PRF1 TBX2 SERPINA5 CD48
DEFB1 PIR C4BPA ACP5 GRB7 CYP1A1 SPR H2BC5 KCNJ15 AQP9 STK17A SKAP2 IFITM1 LAMP3 FOLR1 SLC39A8 CRIP1 BHLHE41 BPHL PLAAT4 AQP3 KRT19 CNPY3 SELL RGS10
CLMN LY96 DCXR SERPINB9 ODC1 CEP15 IFI16 EYA2 RUNX3 LCK SNHG32 PIP4K2A GPR137B TUBB2A COG7 IDO1 RARRES1 NMRK1 FMO2 FCN1 CRYM SCGB1A1 MAD1L1 ITK MMP7
RGS3 SCGB2A1 PSME1 SERPINI1 MME CLDN10 IFI44L CTSK MUC5B MLPH TMEM14B SFTPD CD58 SAT1 P2RX5 TDP1 CAPNS1 CCNB1 TACSTD2 RGCC H2AC6 EVI2A FMO3 TNFAIP3 CRIP2
PRR5 STEAP1 MUC16 RASGRP1 UBFD1 HLA-DQA1 SLPI APOBEC3G CP GALNT6 IL2RB RGS1 IFI44 JCHAIN ITGBL1 LDLRAP1 BAMBI KRT7 KYNU CD2 BTN3A1 COG2 OLR1 ADIRF EIF2AK2
GPX1 SELENBP1 RPS4Y1 DEPP1 TNFAIP2 OASL GNLY PLAAT3 SLC6A14 BAG1 CXCL10 UROS HUS1 CACNA2D2 CASP4 GSTO1 RSAD2 PCTP CD3D WARS1 HPCAL1 LYRM4 POLR2I FGFR3 SORL1
SLC16A6 S100A2 PSPH TENT5C GZMH SLC44A4 TMEM140 GEMIN6 PLLP PSAP GJB1 STON1 MUC4 PRDX4 ARL3 SEM1 PTGDS ELF3 M6PR BTN3A2 ASS1 ZMIZ2 PREPL BUD23 ACTL6A
KCNS3 FIS1 TNFRSF1B RPA3 TFAP2C STYXL1 LGALS13 ANXA6 CFB DRC9 RRAD LPCAT1 GOLT1B THY1 CIRBP PHLDA1 NOTCH3 SERF2 STC1 S100A9 CPVL NINJ2 TEAD4 RPS5 CREB3L1
BCL2L1 C21orf91 MMP1 RBM3 SORBS2 ARL4A KCNK1 ITGA4 CCDC92 MYG1 IGFBP4 FKBP11 COA1 CYB5A NQO2 MMP10 DDIT3 PFDN5 RNF167 ACP3 LAPTM4B PRODH GUK1 NXN BAX
CD3E CHMP4A BCL2A1 BPGM NDUFB7 KAZN GPRC5C DMBT1 NEU1 AP2B1 HAX1 IL10RB CLU DDX10 QDPR PTEN MAFB MDK PCSK6 HERC5 EIF4EBP1 SUGCT HPRT1 ST6GALNAC2 POLR2D

Set: CDK13
cyclin-dependent kinase 13. The protein encoded by this gene is a member of the cyclin-dependent serine/threonine protein kinase family. Members of this family are well known for their essential roles as master switches in cell cycle control. The exact function of this protein has not yet been determined, but it may play a role in mRNA processing and may be involved in regulation of hematopoiesis. Alternatively spliced transcript variants have been described.[provided by RefSeq, Dec 2009] (NCBI Entrez Gene Database, 8621)
Link: https://ncbi.nlm.nih.gov/gene/8621
